Gene list: GSE48009 ctrl-vs-IRko Mm Chip Alveolars
Species: Homo sapiens
Database: Enrichr library Diabetes Perturbations GEO 2022
Study: GSE48009
Set type: genes differentially expressed in disease samples or models against controls
Resource: https://appyters.maayanlab.cloud/#/Gene_Expression_T2D_Signatures

Up-regulated or higher (195):
EXTL1, CCK, LTF, DUSP4, GLDC, ALDH7A1, CTSE, PLSCR2, ARMCX4, APOBR, CFB, CTTN, AUH, CD72, LCP1, SLC27A1, XDH, CAPG, NIPAL2, AASS, CTSL, LIPA, MFGE8, HS6ST1, SLC17A5,
CD55, OGFRL1, MUC4, FOLR1, ATP9A, CIRBP, BLNK, TGM2, MMP15, FBXW4, TMPRSS4, DUOX1, FABP3, SLC39A4, UGCG, TAF13, CP, ABHD1, DKKL1, SLC5A8, IGF2R, CTNS, ATP12A, RAB11FIP5, ACSS1,
CHRDL2, UCP3, NARF, CMTM6, VTCN1, TXNDC16, FAH, CD36, RETSAT, TSPAN15, SLC39A7, SOX4, CREB3, ABHD17C, CYTIP, DHRS7, HNRNPH2, OPLAH, ACSL4, FUCA2, FAM20A, UFC1, SLC12A2, CASP6, LALBA,
RNF122, SLC15A2, CGN, FAM13A, SPINT1, SLC25A20, CD79B, SLC25A45, MFSD11, GOT1, INSR, IL15, RAPGEF5, CCPG1, IGFALS, TMPRSS13, FAM20C, KCNK6, TGFB3, DECR2, MUC20, LPCAT3, GJB6, LY6D, MAN1C1,
PXMP4, FCMR, MAPK4, PLIN2, DAPK1, CLN3, MS4A1, TEAD2, STK17B, FBXL20, CHKA, PDXK, ACOT1, FAM3C, CITED4, SLC43A2, ANGPTL4, SESN3, DLAT, UBA52, HHIPL2, ABHD5, CLU, PFKL, ANKRD22,
SYMPK, CD14, CPT1A, NDUFB6, FUCA1, LPGAT1, HSDL2, PNPLA7, SLC39A14, GPAM, ATP7B, PRSS8, SLC9A4, SFTPD, BTN1A1, EHHADH, TRIM7, PEX11A, PIGR, PLA2G15, SLC28A3, CD82, CIDEA, CHD3, DUOXA1,
SLC5A3, TXNIP, ACACA, TAP2, SPATA13, CD37, GADD45G, MPZL1, NOTCH4, RGS16, LGR4, QSOX1, SLC16A12, DDHD2, WDFY4, CSN3, NDRG1, ST6GAL1, CEL, THRSP, ACADSB, CITED2, RGS8, MBOAT2, PGLYRP1,
ATP13A4, PDK4, BMF, B4GALT1, DPP4, ATP2C2, SELL, JCHAIN, RNASEL, TMEM44, KLHL24, AQP3, GPD1, SPP1, SLC34A2, PTPN18, HEPHL1, ACOT2, LBP, CPT2
